Gene set: CRCGN015_MCF10A_48H:B13
Species: Homo sapiens
Database: Harmonizome dataset Carcinogenome Chemical Perturbation Carcinogenicity Signatures
Description: hp163 perturbation at 48 h in MCF10A (Carcinogenome)
Set type: small molecule perturbation
Association: gene-small molecule perturbation associations by differential expression of gene following small molecule perturbation
Measurement: gene expression by L1000 assay

Increased expression (22):
- CHMP6 (charged multivesicular body protein 6)
- ZNF589 (zinc finger protein 589)
- CLPB (ClpB family mitochondrial disaggregase)
- EIF4A3 (eukaryotic translation initiation factor 4A3)
- GLIPR1 (GLI pathogenesis related 1)
- SRRD (SRR1 domain containing)
- YAF2 (YY1 associated factor 2)
- RRAGA (Ras related GTP binding A)
- FKBP5 (FKBP prolyl isomerase 5)
- SNUPN (snurportin 1)
- DDTL (D-dopachrome tautomerase like)
- PACSIN3 (protein kinase C and casein kinase substrate in neurons 3)
- CHPT1 (choline phosphotransferase 1)
- NCLN (nicalin)
- MLC1 (modulator of VRAC current 1)
- BAG2 (BAG cochaperone 2)
- DCXR (dicarbonyl and L-xylulose reductase)
- CABIN1 (calcineurin binding protein 1)
- NARS2 (asparaginyl-tRNA synthetase 2, mitochondrial)
- CBR3 (carbonyl reductase 3)
- SCAF8 (SR-related CTD associated factor 8)
- GSTT2B (glutathione S-transferase theta 2B)

Decreased expression (28):
PSMD10, PDLIM1, YME1L1, ADI1, S100A8, AARS1, SLC35B1, RPA3, ABI1, MAFF, PTPRK, KRT14, CCNB1, CXXC4, DHX40, VIM, ATG4A, DNAAF5, HEATR1, NOP53, HEATR6, ARHGEF28, ISOC1, PCDHGB5, ZKSCAN7,
SOX3, CUL2, CTNND1
